Set: STMN1
Species: Homo sapiens
Database: Enrichr library LINCS L1000 CRISPR KO Consensus Sigs
Set type: genes differentially expressed after knockdown, knockout, mutation or overexpression of the named gene
Resource: https://maayanlab.cloud/sigcom-lincs/#/Download

Up-regulated or higher (248):
ADM, AFP, AGR2, AHSG, AKAP8L, AKR1C1, AKR1C2, AKR1C3, AMDHD2, AOC1, APOA2, APOB, APOD, AREG, ATF3, ATF4, ATP5MG, ATP9A, BAALC, BAMBI, BIK, BPHL, CCL20, CCN1, CCN2,
CD58, CD79B, CD9, CDA, CDC45, CEACAM7, CEMIP, CHEK1, CHIC2, CKB, CLDN3, CLDN4, CLEC3B, CLTB, CNIH4, COCH, CRABP2, CRCT1, CRNN, CRYAB, CRYBG1, CSRP2, CST1, CSTA, CXCL14,
CXCL2, CXCL3, CXCL8, CYCS, DACH1, DDX21, DENND2D, DKK1, DKK3, DMTF1, DSG1, DSP, E2F5, ECM1, EDN1, EGR1, ENC1, EPCAM, F2R, F2RL1, F3, FABP1, FABP7, FAM162A, FBLN2,
FOLR1, FOXC1, FOXF2, FOXG1, FZD5, GADD45A, GAPDH, GFAP, GJA1, GMDS, GNAS, GPM6A, GPX2, GRIA2, GSE1, GSTP1, HEBP2, HES1, HEY1, HMGA1, HOPX, HOXB6, HSPA1A, HSPA6, HSPB8,
HTRA1, ID4, IER5, IFI27, IGF2BP3, IGFBP6, IL1RN, INAVA, INSM1, IPO13, JAG1, KANK1, KCNK1, KLF10, KLHL9, KLK10, KLK11, KRT13, KRT14, KRT15, KRT16, KRT19, KRT20, KRT23, KRT6A,
KYNU, LAMTOR3, LCN2, LGALS2, LGALS3, LGR5, LIMCH1, LIMS1, LOX, LYN, MAOB, MAP7, MAPK13, MAPKAPK5, MCUR1, MEIS1, MEIS2, MMP7, MPC1, MREG, MRPL23, MRPS10, MYO6, NEDD9, NPDC1,
NPR3, NTRK2, NUP210, NVL, ODC1, PAEP, PAM, PAX5, PAX6, PCK1, PCOLCE2, PCP4, PDCD10, PDGFRA, PDLIM1, PEG10, PELI1, PERP, PGAM1, PHLDA2, PIK3C2A, PKP2, PLCB1, PMEPA1, PPA1,
PPP1R15A, PROM1, QPCT, RAB25, RAB29, RASGRP1, RBP4, RCAN1, REXO2, RGS2, RGS20, RHOBTB1, RIPK2, RND3, ROCK2, RPS4Y1, RRAGC, RRAGD, S100A2, S100A7, S100A9, S100P, SC5D, SCG5, SCGB2A1,
SCN3A, SCRG1, SERPINB1, SERPINB2, SERPINB5, SERPINB6, SFN, SINHCAF, SLC16A6, SLC25A46, SLC37A4, SLC44A4, SLCO4A1, SMAD7, SMPDL3A, SMYD3, SNRPG, SORT1, SPINK1, SPINK2, SPINK5, SPOCK1, SPON1, STC2, SWAP70,
TACSTD2, TCEAL9, TIMM8B, TM4SF1, TMPRSS3, TMSB15A, TOX3, TPD52, TRAF5, TRMT61B, TSPAN12, TTYH1, TUBB2A, TUBB2B, TUFT1, UROS, VIL1, VNN1, VPS37B, ZIC1, ZNF468, ZNF706, ZNF83

Down-regulated or lower (243):
ACOT7, ACOX1, ADA2, ADGRF5, ADGRG2, AK4, ALDH1A1, ALDH1A3, ALOX5, ANXA6, APOBEC3B, ARG2, ARHGAP15, ARHGAP44, ARHGEF10, ARHGEF6, ARL6IP1, ARMCX2, ARNT2, ATP1A1, BEX1, BNC2, C7, CA2, CACNA2D2,
CALR, CAND1, CAV1, CAV2, CBX5, CCL19, CCNF, CCP110, CCR2, CCR7, CCT2, CD163, CD2, CD53, CD74, CENPE, CHGB, CHST1, CITED2, CLC, CLIC4, COL15A1, CPA3, CPEB1, CPOX,
CREB3L2, CREG1, CSF2RB, CTDSPL, CXCL12, CXCL9, DCHS1, DCPH1, DCXR, DEPDC1, DHCR24, DIRAS3, DMD, DNAJA3, DOCK10, ELANE, ENPP1, ENPP2, ENTPD1, EPB41L1, EPHX1, ERLIN2, ESYT1, ETV5, EXOSC10,
F13A1, FBL, FBN1, FCER1A, FCGR2A, FCGRT, FDXR, FGF13, FGFR1, FLRT2, FMO2, FOXN3, FRY, FUCA1, FXYD5, GAB2, GABRE, GATA2, GCH1, GCLM, GIMAP4, GIMAP5, GLG1, GMFG, GNA11,
GNAQ, GPD1L, GPR171, GRK5, GSS, GSTM3, GZMB, GZMK, HDC, HGSNAT, HNRNPA1, HOXC6, HS3ST1, ICMT, IGFBP4, IL4R, IL7R, IMPDH2, INSR, ITGB3, ITK, ITM2A, JAK1, KANK2, KIF20A,
KIFAP3, KLRB1, KRT7, LAMA4, LAPTM4B, LASP1, LMAN1, LMO4, LSM5, LXN, LY6E, MAGEA12, MAGEA3, MAGEA6, MAGED1, MAGED2, MAMLD1, MAN1C1, MCOLN1, MDFIC, MGP, MKNK1, MLEC, MPI, MS4A3,
MS4A6A, MYL9, NAP1L3, NAV3, NCAM1, NEFH, NEFM, NELL2, NID1, NID2, NLGN4X, NPTXR, NUCKS1, OLFM1, OPN3, OSMR, PBX1, PCGF2, PDE1A, PDZD2, PGD, PIGK, PIK3CD, PLP1, PLSCR4,
PRKACA, PRKCA, PRND, PRPS2, PTGER3, PTGER4, PTGIS, PXDN, RAB21, RARRES1, RBMS3, RBP1, RCOR1, REEP1, RERE, RET, RGL1, RGS1, RRAS2, RRBP1, SALL2, SAMHD1, SAMSN1, SCAMP1, SDC2,
SELL, SERPINE2, SERPINI1, SESN1, SFRP1, SLC16A2, SLC18A2, SLC24A3, SLC26A2, SLC27A3, SLC43A3, SLIT2, SMC1A, SPINT2, SPOCK2, SRD5A1, ST6GALNAC2, STAR, STARD13, STAT4, STEAP3, STMN1, STOM, SUB1, SUSD4,
SYNGR3, TBC1D4, TBC1D9, TM6SF1, TNFSF10, TNS1, TRIM36, TRMT5, TSPYL5, TST, TUBB6, UAP1, UGT2B15, ULK2, UST, VAMP1, VPS35L, WIF1
